Organism: Homo sapiens
Source: ChEA3 benchmark signatures
Content: genes that go up after a single transcription factor is knocked out, knocked down or overexpressed (GEO study)

Genes (434):
A2M, ABCA4, ABCA8, ABHD4, ACTG2, ADGRG1, ADGRL2, ADM, AEBP1, AHNAK2, AHR, AK4, AKAP12, ALCAM, ANGPT1, ANOS1, ANXA4, AQP1, AREG, ARHGAP29, ARHGAP44, ARMCX1, ARPC1B, ARSJ, ATP10D,
ATXN1, BACH2, BBOF1, BBOX1, BGN, BHLHE40, BMP1, BMP5, BNC2, BTG1, C2CD2, C4A, CA12, CALHM2, CAMK2N1, CAVIN1, CCL2, CCNG2, CCPG1, CD44, CD59, CD82, CD9, CDC42EP3, CDH13,
CDH2, CEMIP, CFI, CHPF2, CHRNA9, CHST15, CHST2, CHST7, CLIP3, CLU, COL11A1, COL15A1, COL18A1, COL1A1, COL1A2, COL3A1, COL4A1, COL4A2, COL5A1, COL5A3, COL6A2, COL6A3, COL7A1, COLEC12, CORO2B,
CPA4, CPE, CRABP1, CRABP2, CRELD1, CRISPLD2, CRYAB, CRYBG1, CSGALNACT1, CTSB, CTSF, CTSO, CUL7, CXCL12, CXCL8, CYP1B1, DACT1, DDIT4, DDR1, DENND2B, DHRS3, DKK1, DLK1, DPYD, DPYSL3,
DRAM1, DSP, EDNRA, EHD2, EHD3, ELN, EMP1, ENC1, ENDOD1, EPAS1, EPS8, ETHE1, F2RL1, F2RL2, FAM110B, FAM114A1, FAP, FAR2, FBLN5, FBN1, FGL2, FHL1, FHL2, FILIP1L, FOXC1,
FOXO1, FRMD4A, FUT8, FZD7, GAA, GAP43, GAS7, GATA6, GBE1, GBP2, GEM, GFPT2, GLIPR1, GNG11, GPC1, GPRC5A, GPX3, GSDME, GSN, GUCY1A2, GUCY1B1, HEBP2, HEG1, HEY1, HGF,
HPCAL1, HRH1, HTRA1, ICAM3, IER3, IFITM1, IGFBP2, IGFBP3, IGFBP5, IGFBP6, IGFBP7, IL13RA2, IL32, IL33, IL4R, IL6ST, IL7R, INPP1, IRF9, ISG20, ITGA1, ITGA2, ITGA4, ITGA5, ITGA6,
ITGAV, ITPR1, JAM2, JUNB, JUP, KCNMB4, KCNN4, KDELR3, KIAA1549L, KIF5C, KIFAP3, KLF9, L1CAM, LAMA4, LAMA5, LAMB2, LAMB3, LAMC1, LDLRAD4, LEFTY1, LEFTY2, LGALS3, LHFPL2, LIF, LINC00312,
LINC00342, LIPA, LMCD1, LMO2, LOX, LOXL2, LPL, LRP1, LRP10, LRP4, LRRC15, LRRC17, LRRC32, LTBP1, LTBP2, LTBP3, LXN, LYPD1, MAGED2, MANBA, MAP3K7CL, MARCHF3, MATN2, MEF2C, MFAP2,
MFAP4, MGLL, MGP, MICAL1, MICALL2, MIR22HG, MME, MMP10, MMP2, MMP3, MT2A, MTUS1, MVP, MXD4, MYLIP, MYLK, MYO1E, MYO6, MYOF, NBL1, NDRG1, NEFL, NES, NID1, NID2,
NNMT, NPAS2, NPC2, NQO1, NR2F1, NR3C1, NR4A2, NRIP1, NRP1, NT5E, NUAK1, NUPR1, OAS1, OLFML2A, OLFML2B, OPTN, ORAI3, OSMR, P3H1, P3H2, P3H4, P4HA2, PAMR1, PAPSS2, PCOLCE,
PCSK1, PCSK1N, PDE4B, PDGFRA, PDGFRL, PDLIM1, PDLIM3, PDP1, PDZD2, PFKFB3, PGM1, PHLDA1, PI3, PID1, PIEZO2, PIM1, PITPNC1, PKNOX2, PLAT, PLAU, PLAUR, PLK2, PLOD2, PLOD3, PLSCR4,
PMP22, PNRC1, POLD4, POSTN, PPFIBP1, PPIC, PPP1R3C, PRG4, PRL, PRR16, PRRX1, PRSS23, PTGS2, PTHLH, PTN, PTPRE, PTX3, PYGL, RAB27A, RAI14, RASL11B, RFTN1, RGS16, RGS17, RGS20,
RGS4, RHOBTB1, RHOC, RIN2, RNASE4, RNASET2, RNF144A, ROBO1, ROR1, RPS6KA2, RPS6KA5, RTN1, S100A10, S100A11, S100A2, S100A3, S100A4, SASH1, SAT1, SCRG1, SDC2, SEC14L2, SELENOP, SEMA3A, SEMA3C,
SEMA6D, SERPINE1, SERPING1, SH3BP5, SHROOM2, SIGLEC15, SLC12A8, SLC14A1, SLC17A5, SLC22A4, SLC5A3, SMAD3, SNED1, SNX7, SOBP, SORBS2, SORL1, SOX9, SPARC, SPARCL1, SPATA20, SPHK1, SPOCK1, SPP1, SPRY1,
SPRY2, SRPX, STC1, STK32B, STON1, STXBP1, SULF1, SUSD5, SVIL, SYNE3, SYNGR3, SYNPO, SYT11, TACC2, TAGLN, TBC1D19, TDO2, TENM3, TFPI, TFPI2, TGFB1I1, TGFBI, TGFBR2, TGFBR3, THBS3,
THSD7A, TJP2, TM4SF1, TMEM45A, TMOD1, TNFSF15, TNFSF18, TNFSF4, TNIK, TNS3, TNXA, TP53I3, TPM1, TPST1, TRAM2, TRIB2, TRIL, TRIM62, TRPS1, TSC22D1, UBE2H, UGGT2, UPP1, VCAM1, VCAN,
VEGFC, VLDLR, WIPI1, WNT5B, WWTR1, ZBTB38, ZCCHC24, ZFHX4, ZNF365

Experiment: FLI1 KD HUMAN GSE27524 CREEDSID GENE 1598 UP
